Organism: Homo sapiens
Source: Harmonizome dataset LINCS L1000 CMAP Signatures of Differentially Expressed Genes for Small Molecules
Set type: small molecule perturbation
Association: gene-small molecule associations by differential expression of gene following small molecule perturbation
Measurement: gene expression by L1000 assay

Increased expression (62):
- PSMB4 (proteasome 20S subunit beta 4)
- MIR22HG (MIR22 host gene)
- NOTCH1 (notch receptor 1)
- RPS4Y1 (ribosomal protein S4 Y-linked 1)
- DDIT4 (DNA damage inducible transcript 4)
- TUBA4A (tubulin alpha 4a)
- CYP1A1 (cytochrome P450 family 1 subfamily A member 1)
- PTGES (prostaglandin E synthase)
- HSPB8 (heat shock protein family B (small) member 8)
- DUSP5 (dual specificity phosphatase 5)
- IFRD1 (interferon related developmental regulator 1)
- ME1 (malic enzyme 1)
- HSPA6 (heat shock protein family A (Hsp70) member 6)
- HSPA1A (heat shock protein family A (Hsp70) member 1A)
- DSE (dermatan sulfate epimerase)
- CYP1B1 (cytochrome P450 family 1 subfamily B member 1)
- PIR (pirin)
- ABHD4 (abhydrolase domain containing 4, N-acyl phospholipase B)
- SQSTM1 (sequestosome 1)
- FABP7 (fatty acid binding protein 7)
- REXO2 (RNA exonuclease 2)
- HSPA4L (heat shock protein family A (Hsp70) member 4 like)
- COL9A3 (collagen type IX alpha 3 chain)
- STOM (stomatin)
- SFRP1 (secreted frizzled related protein 1)
- CDKN1A (cyclin dependent kinase inhibitor 1A)
- CRYAB (crystallin alpha B)
- TNFRSF10B (TNF receptor superfamily member 10b)
- CYTL1 (cytokine like 1)
- HMOX1 (heme oxygenase 1)
- CCND2 (cyclin D2)
- KDM5D (lysine demethylase 5D)
- DNAJB1 (DnaJ heat shock protein family (Hsp40) member B1)
- SIK1 (salt inducible kinase 1)
- EIF1AY (eukaryotic translation initiation factor 1A Y-linked)
- RPS27L (ribosomal protein S27 like)
- GABARAPL1 (GABA type A receptor associated protein like 1)
- AQP3 (aquaporin 3 (Gill blood group))
- SLC25A13 (solute carrier family 25 member 13)
- BLMH (bleomycin hydrolase)
- AK1 (adenylate kinase 1)
- FOSL1 (FOS like 1, AP-1 transcription factor subunit)
- ITM2A (integral membrane protein 2A)
- LY6D (lymphocyte antigen 6 family member D)
- LITAF (lipopolysaccharide induced TNF factor)
- SLC7A5 (solute carrier family 7 member 5)
- UCHL1 (ubiquitin C-terminal hydrolase L1)
- DUSP2 (dual specificity phosphatase 2)
- SQOR (sulfide quinone oxidoreductase)
- HERC5 (HECT and RLD domain containing E3 ubiquitin protein ligase 5)
- RHCG (Rh family C glycoprotein)
- SESN1 (sestrin 1)
- ELK3 (ETS transcription factor ELK3)
- GPX3 (glutathione peroxidase 3)
- TIPARP (TCDD inducible poly(ADP-ribose) polymerase)
- DDX3Y (DEAD-box helicase 3 Y-linked)
- CD59 (CD59 molecule (CD59 blood group))
- CLU (clusterin)
- HERPUD1 (homocysteine inducible ER protein with ubiquitin like domain 1)
- MAFF (MAF bZIP transcription factor F)
- ISCU (iron-sulfur cluster assembly enzyme)
- 1060P11.3

Decreased expression (52):
A2M ALDOB AUTS2 BCL6 CD200 CDC50B CEACAM5 CEACAM6 CEMIP CLDN3 DCN DPYSL3 FAIM FAP FBP1 GALNT6 GNAS GREM1 H2BC8 IGFBP7 IPO13 KRT19 LUM MEIS1 MMP12
MSLN MYBL1 NBL1 NR2F1 NREP PBX1 PDGFC PIP PRSS2 RGS4 S100A8 SCGB1D2 SCGB2A2 SCNN1A SERPINA3 SFTPA2 SFTPB SORL1 SPINK1 SPON1 SULF1 TIMP1 TMC5 TRIB2 UGT2B28
VCAN XIST

Set: BRD-K31238592_-666_MCF7_6.0_h_10.0_um
